Gene list: Genes Changed In R6/1 Treated With PLX3397 Vs Vehicle Treated WT Mice GSE136158
Species: Mus musculus
Database: Enrichr library HDSigDB Mouse 2021
Study: GSE136158
Set type: gene signatures collected for Huntington's disease research
Resource: https://www.hdinhd.org/

Genes (712):
Aars2, Abat, Abca9, Abcb7, Abcc3, Abhd17a, Abi3, Acbd5, Acer3, Acot4, Acvr2a, Adamts6, Adarb2, Adgre1, Adora3, Adra1d, Adrb2, Agap3, Ago3, Aif1, Ak5, Akna, Alcam, Aldh5a1, Alk,
Alox5, Alox5ap, Ankrd26, Ankrd34b, Anxa1, Anxa11, Anxa3, Ap1s2, Apbb1ip, Apobr, Arc, Arf5, Arfgef3, Arhgap12, Arhgap22, Arhgap30, Arhgap45, Arhgap6, Arhgap9, Arhgdig, Arid4a, Arl11, Arpc1b, Atad2b, Atp6v0c,
Avp, Bank1, Baz2b, Bche, Bclaf1, Bdp1, Bhlhe22, Bin2, Blnk, Bmf, Bmpr2, Bok, Bri3, Brinp3, Brk1, Bst2, Btk, C1qa, C1qb, C1qc, C1ql3, C3ar1, Cacna2d2, Cacnb3, Cacnb4,
Capn3, Caprin2, Carf, Casp8, Ccar1, Ccdc50, Ccdc82, Ccdc88b, Ccnd2, Ccr1, Cd14, Cd180, Cd2ap, Cd33, Cd37, Cd46, Cd52, Cd53, Cd68, Cd74, Cd84, Cd86, Cdc42se1, Cdc50a, Cdh7,
Cdh8, Cebpa, Cep126, Cep135, Cep162, Cep350, Cert1, Cfap46, Cfl1, Chat, Chic1, Chm, Chml, Chordc1, Chpt1, Chrna2, Clcn5, Clec5a, Cmklr1, Cmtm6, Cmtm7, Cnot6l, Cntln, Cntnap2, Col25a1,
Coro1a, Cox6a1, Cplane1, Cpne4, Cpne6, Cpne9, Crebrf, Crhbp, Crybb1, Crym, Csf1r, Csf2rb2, Csf3r, Csmd3, Cst3, Cstf2, Ctsc, Ctsd, Ctsh, Ctss, Ctsz, Cul4b, Cwf19l2, Cx3cr1, Cxxc4,
Cyba, Cyp2s1, Cyth4, Dapp1, Dcc, Dchs2, Dcp2, Ddx3y, Ddx60, Dennd1b, Dgkb, Dgkz, Dkk3, Dmxl1, Dnah9, Dnajb4, Dnm3, Dock10, Dock11, Dock2, Dock8, Dok1, Dok6, Dpy19l4, Drd3,
Dsc3, Dsel, Dstyk, Dusp6, Dynll1, Dzank1, Dzip3, Ecel1, Ecscr, Edil3, Eea1, Elac1, Elapor2, Elf4, Emc10, Emid1, Emx2, Enah, Epha5, Epm2aip1, Epn1, Erbb4, Erbin, Ercc6l2, Erich3,
Etnppl, Etv4, F11r, F13a1, Fam131a, Fam199x, Far1, Fbxo30, Fcer1g, Fcgr2b, Fcho2, Fermt3, Fes, Fgd2, Fgd4, Fign, Fjx1, Fkbp1b, Fmnl3, Fndc3a, Fndc3b, Frem3, Fsd1l, Fstl5, Fubp1,
Fxyd7, Gabrb1, Gabrb2, Gabrg1, Gabrg3, Gad1, Gad2, Gal3st4, Galnt13, Galr1, Gbx1, Gbx2, Ghr, Glra1, Glra2, Gna15, Gngt2, Golm1, Gpd1, Gpr149, Gpr183, Gpr34, Gpr50, Gprin2, Grap,
Grb10, Gria4, Grik2, Grm1, Grm5, Grn, Gsdmd, Gtf3a, Gtpbp6, Guf1, Havcr2, Hck, Hcls1, Hcrtr2, Hdhd2, Hexb, Hhex, Hhip, Hk2, Hk3, Hltf, Hmgcll1, Hook3, Hopx, Hpgd,
Hs6st2, Hspa13, Icam1, Igfbp2, Ighd, Ighm, Ikzf1, Il10ra, Il16, Il1r1, Il21r, Il7r, Inpp4b, Inpp5d, Inpp5f, Insyn2a, Insyn2b, Iqgap2, Ireb2, Irf5, Irf8, Isl1, Islr, Isoc1, Itga8,
Itgb2l, Itgb5, Itgb8, Jpt1, Jun, Kcna3, Kcnk6, Kcnt2, Kctd8, Khdrbs3, Kif26b, Kif5b, Klhl28, Klhl32, Klhl4, Klhl6, Lag3, Lair1, Lancl3, Laptm5, Larp4, Lat2, Lcorl, Lcp1, Lcp2,
Ldha, Lgals1, Lgals9, Lhfpl3, Lhx6, Lhx8, Limd2, Lims2, Lin7b, Lmbrd2, Lpcat2, Lpp, Lrch2, Lrif1, Lrrc25, Lrrtm2, Lsp1, Ltc4s, Ly86, Lyl1, Lyn, Maf, Mafb, Malt1, Man2b1,
Manea, Map3k2, Mas1, Maz, Mblac2, Mbnl1, Mbnl2, Mcf2, Mdga2, Med12l, Med13, Medag, Mfng, Mga, Mgat4c, Mgl2, Mgp, Mid2, Mipol1, Mllt3, Mlxipl, Mmut, Mrc1, Msn, Mtm1,
Myd88, Myo1f, Myo1g, Myo5b, Myo9a, Myof, Mysm1, N4bp2, Naaladl2, Nalcn, Nanp, Nav1, Nbl1, Ncf1, Ncf2, Ncf4, Nckap1l, Ncoa7, Ndst4, Nebl, Necab1, Neurl3, Nexmif, Nfam1, Ngfr,
Nhp2, Nhs, Nkain3, Nktr, Nlrp3, Nol8, Nop58, Nova1, Nptx2, Nptxr, Nrn1, Nrxn1, Nrxn3, Nsmf, Ntrk1, Ntrk3, Nupr1, Nynrin, Odf2l, Olfm1, Olfm3, Olfml2b, Olfml3, Oprm1, Osbpl8,
Oxt, P2ry1, P2ry12, P2ry13, P2ry6, Pak3, Palm3, Parvg, Pbk, Pbrm1, Pbx3, Pcdh11x, Pcdh15, Pcdh17, Pcdhb19, Pcgf5, Pde1c, Pde3a, Pds5b, Peg10, Peg3, Pfpl, Pgap1, Pggt1b, Piezo2,
Pik3ap1, Pik3c2a, Pla2g15, Plcb2, Plcg2, Plch2, Plcxd3, Pld4, Plekhg5, Plekho1, Plppr2, Pnisr, Pnpt1, Ppip5k2, Ppp1r18, Ppp1r1a, Ppp2r3a, Ppp4r3a, Ppp4r3b, Prex2, Prkcg, Prpf39, Prpf40a, Prpf4b, Prrg1,
Prss12, Psd, Ptafr, Pter, Ptgds, Ptger3, Ptgfr, Ptgs1, Ptms, Ptpn18, Ptpn4, Ptpn6, Ptprc, Pwwp3b, Qser1, Rab27b, Rab30, Rab39b, Rab3c, Rab3d, Rab3il1, Rac2, Ranbp2, Rasa1, Rasal1,
Rasal3, Rbm26, Rbms3, Rbp4, Rc3h1, Rcan3, Rev3l, Rgs17, Rhobtb3, Rhoh, Rlbp1, Rn7sk, Rnase4, Rnf152, Rnf17, Rnf217, Rnpc3, Robo1, Rpl22, Rpl29, Rps6ka6, Rras2, Rsbn1, Rsf1, Rtl9,
Rttn, Rubcnl, Rundc3a, Samd3, Samd5, Samsn1, Sash3, Scai, Scaper, Scn3a, Selenow, Selplg, Sema3c, Sema3d, Sema6a, Senp7, Sh3bgrl3, Six3, Sla, Slamf8, Slamf9, Slc10a4, Slc11a1, Slc15a3, Slc18a3,
Slc25a13, Slc25a22, Slc25a36, Slc25a45, Slc2a5, Slc32a1, Slc35a3, Slc37a2, Slc4a4, Slc5a7, Slc7a11, Slco2b1, Smarca1, Smarca5, Smim17, Smoc2, Snca, Socs4, Socs6, Sos1, Sp110, Spata1, Spef1, Spi1, Spock3,
Spopl, Spsb3, Sstr3, St18, St8sia4, St8sia6, Stab1, Stag2, Steap2, Sting1, Stum, Stx17, Stxbp6, Suco, Susd3, Sv2c, Swt1, Syk, Syt10, Sytl5, Tacr1, Tacr3, Taok1, Tasor, Tasor2,
Tbc1d32, Tbxas1, Tcap, Tcf12, Tenm1, Tenm2, Tent5c, Tgfb1, Tgfb1i1, Tgfbr1, Tgfbr2, Tgm2, Themis2, Thra, Thsd7a, Tia1, Tial1, Tifab, Tle5, Tlr2, Tlr7, Tlr9, Tmed5, Tmed9, Tmem106b,
Tmem119, Tmem196, Tmem255a, Tmem256, Tmem273, Tmem47, Tmem86a, Tmf1, Tmsb4x, Tmtc3, Tmx3, Tnfaip8l2, Tnfrsf13b, Top2a, Top2b, Tpst2, Traf3ip3, Trem2, Trh, Triqk, Trpc5, Trpc7, Trpm7, Ttbk2, Ttc9b,
Tuba1a, Tut4, Txnip, Tyrobp, U2surp, Uba6, Ubald2, Ube3a, Ubn2, Ubxn2a, Ufl1, Unc13c, Unc5a, Unc5d, Unc80, Unc93b1, Uprt, Usp29, Usp34, Usp53, Usp9x, Uty, Uvssa, Vav1, Vcpip1,
Vip, Vma21, Vsir, Vstm2a, Vwa3a, Vwc2l, Was, Washc4, Wdfy4, Wnk3, Wnt4, Wwp1, Xkr4, Yes1, Ypel1, Ythdc1, Zbtb11, Zc3h6, Zdhhc20, Zdhhc21, Zfc3h1, Zfhx3, Zfhx4, Zfp36, Zfp62,
Zfp92, Zfx, Zfyve16, Zic1, Zic4, Zmat1, Zmat5, Zmym6, Znhit2, Zranb2, Zscan26, Zyx
